Ornidazole_NCI-H2030
Homo sapiens, Harmonizome dataset Tahoe Therapeutics Tahoe 100M Perturbation Atlas

Ornidazole perturbation in NCI-H2030 cell line (Tahoe Therapeutics)

Set type: drug perturbation
Association: gene-drug perturbation associations by differential expression of gene following drug perturbation
Measurement: gene expression by RNA-seq

Increased expression (100):
GRAMD1B, IGF2, WDR43, DYNC1H1, APP, ERRFI1, MACF1, HNRNPA1, HSPA8, RAD21, TPM3, ZFAND3, AP2B1, RPS4Y1, MYH9, UBR5, ITGB1, TXNRD1, KDM3A, CSNK1A1, HNRNPH1, NAMPT, TM4SF1, FAM168A, YBX3,
PUM1, HNRNPU, RPL3, TPD52, ANKRD11, LANCL1, TRIO, UBAP2L, JAK1, WTAP, EIF3E, RBM39, FUS, CYRIB, BHLHE40, ZNF292, MAP4K5, SLC38A2, NUP58, PSMD14, PDE8A, ADAM17, HNRNPA2B1, PPP2R2A, KLF6,
EEF2, YWHAE, CTNNBL1, UBASH3B, MKI67, DGKD, SPAG5, SRSF5, ACTN1, PRRC2A, PTK2, SEMA3C, DHX15, PTP4A1, ABI1, PLEC, PTMA, EWSR1, RBM33, EIF3H, NUMA1, NUDT21, MARCHF6, RPS12, USP3,
PFDN2, CAMTA1, ANKRD28, UPP1, RRM2, MED15, TRA2B, KHDC4, IQGAP3, SUPT5H, CASC3, DYRK1A, SF3B1, SYNCRIP, BTAF1, LMNA, MRTFA, SMAD3, CABIN1, SPOPL, PPP1CB, HIF1A, CRIM1, RHEB, SUB1

Decreased expression (100):
- GAPDH (glyceraldehyde-3-phosphate dehydrogenase)
- FTH1 (ferritin heavy chain 1)
- FTL (ferritin light chain)
- VIM (vimentin)
- HSP90AA1 (heat shock protein 90 alpha family class A member 1)
- TMSB10 (thymosin beta 10)
- MT2A (metallothionein 2A)
- HSPA5 (heat shock protein family A (Hsp70) member 5)
- THSD4 (thrombospondin type 1 domain containing 4)
- ROBO2 (roundabout guidance receptor 2)
- IGFBP3 (insulin like growth factor binding protein 3)
- HSP90AB1 (heat shock protein 90 alpha family class B member 1)
- HMGA1 (high mobility group AT-hook 1)
- PITPNC1 (phosphatidylinositol transfer protein cytoplasmic 1)
- RPS6 (ribosomal protein S6)
- ERO1A (endoplasmic reticulum oxidoreductase 1 alpha)
- S100A6 (S100 calcium binding protein A6)
- POTEF (POTE ankyrin domain family member F)
- LDHA (lactate dehydrogenase A)
- RPL19 (ribosomal protein L19)
- PFN1 (profilin 1)
- AHNAK (AHNAK nucleoprotein)
- DOCK4 (dedicator of cytokinesis 4)
- ZBTB20 (zinc finger and BTB domain containing 20)
- IER3 (immediate early response 3)
- IMMP2L (inner mitochondrial membrane peptidase subunit 2)
- CMIP (c-Maf inducing protein)
- IL6 (interleukin 6)
- ARHGAP26 (Rho GTPase activating protein 26)
- FNDC3B (fibronectin type III domain containing 3B)
- COXFA4L3 (cytochrome c oxidase associated subunit FA4L3)
- MCL1 (MCL1 apoptosis regulator, BCL2 family member)
- RPLP1 (ribosomal protein lateral stalk subunit P1)
- GPRC5A (G protein-coupled receptor class C group 5 member A)
- NQO1 (NAD(P)H quinone dehydrogenase 1)
- LOC102724023 (glutamine amidotransferase class 1 domain containing 3B)
- CITED2 (Cbp/p300 interacting transactivator with ED-rich tail 2)
- ALCAM (activated leukocyte cell adhesion molecule)
- LGALS1 (galectin 1)
- MAP1LC3B (microtubule associated protein 1 light chain 3 beta)
- PYGL (glycogen phosphorylase L)
- RBMS3 (RNA binding motif single stranded interacting protein 3)
- CALM1 (calmodulin 1)
- CXCL8 (C-X-C motif chemokine ligand 8)
- BICC1 (BicC family RNA binding protein 1)
- NEGR1 (neuronal growth regulator 1)
- OSMR (oncostatin M receptor)
- STC1 (stanniocalcin 1)
- CUX1 (cut like homeobox 1)
- ZSWIM6 (zinc finger SWIM-type containing 6)
- ITGA2 (integrin subunit alpha 2)
- MAML3 (mastermind like transcriptional coactivator 3)
- PDIA3 (protein disulfide isomerase family A member 3)
- VDAC1 (voltage dependent anion channel 1)
- PHLDB2 (pleckstrin homology like domain family B member 2)
- TMEM87A (transmembrane protein 87A)
- RPS16 (ribosomal protein S16)
- TRIP11 (thyroid hormone receptor interactor 11)
- ENO1 (enolase 1)
- NR4A2 (nuclear receptor subfamily 4 group A member 2)
- UBC (ubiquitin C)
- MAP1B (microtubule associated protein 1B)
- FOSB (FosB proto-oncogene, AP-1 transcription factor subunit)
- ASTN2 (astrotactin 2)
- ASH1L (ASH1 like histone lysine methyltransferase)
- SMOC1 (SPARC related modular calcium binding 1)
- SPDYA (speedy/RINGO cell cycle regulator family member A)
- CDK13 (cyclin dependent kinase 13)
- EXOC6B (exocyst complex component 6B)
- YWHAZ (tyrosine 3-monooxygenase/tryptophan 5-monooxygenase activation protein zeta)
- S100A11 (S100 calcium binding protein A11)
- EHBP1 (EH domain binding protein 1)
- RPS5 (ribosomal protein S5)
- SLC35F3 (solute carrier family 35 member F3)
- SH3BGRL3 (SH3 domain binding glutamate rich protein like 3)
- HNRNPC (heterogeneous nuclear ribonucleoprotein C)
- COX4I1 (cytochrome c oxidase subunit 4I1)
- ATF4 (activating transcription factor 4)
- HSPD1 (heat shock protein family D (Hsp60) member 1)
- EDIL3 (EGF like and discoidin domains 3)
- ATP5F1B (ATP synthase F1 subunit beta)
- COTL1 (coactosin like F-actin binding protein 1)
- RPS24 (ribosomal protein S24)
- ARIH1 (ariadne RBR E3 ubiquitin protein ligase 1)
- KCNMA1 (potassium calcium-activated channel subfamily M alpha 1)
- MYADM (myeloid associated differentiation marker)
- RPS19 (ribosomal protein S19)
- ERBIN (erbb2 interacting protein)
- HLA-A (major histocompatibility complex, class I, A)
- PCNX4 (pecanex 4)
- USP34 (ubiquitin specific peptidase 34)
- ATP1B3 (ATPase Na+/K+ transporting subunit beta 3)
- HP1BP3 (heterochromatin protein 1 binding protein 3)
- PSMA7 (proteasome 20S subunit alpha 7)
- RPLP0 (ribosomal protein lateral stalk subunit P0)
- MYO9A (myosin IXA)
- RPL35A (ribosomal protein L35a)
- PCBP1 (poly(rC) binding protein 1)
- SVIL (supervillin)
- ZNF609 (zinc finger protein 609)
